# CPC014 A549 6H-BRD-K04923131-10.0

Organism: Homo sapiens
Source: Enrichr library LINCS L1000 Chem Pert
Set type: genes differentially expressed after treatment with a drug or compound
Resource: https://clue.io/

Up-regulated or higher (62):
IL22RA1, LRP2, ADH5, MEIS3P1, TACC2, MNAT1, HHLA1, MAP2K2, CDK10, ABCF1, NCAPD2, CAPG, GRID2, ADCY2, HNRNPA3, ATP2A3, PTGDR, ECEL1, VCAN, CCN2, HTR5A, PPARG, ASRGL1, TOX4, CDC14A,
NCR3, CTBP2, APOOL, ENDOU, NOS3, SNCA, HNRNPL, PRNP, MBNL2, COL8A2, KLF3-AS1, TCF12, NRIP1, FAM13B, NPM1, BNIP3L, PCLAF, CDHR1, THAP11, JUN, ITGBL1, KDELR2, C2CD5, RFX5, CYP2W1,
ERLIN1, LSM14A, IGFBP1, KCNMA1, SLC27A3, DYNC2LI1, NBR1, HOXA10, MT1G, BTF3P11, DNAJC6, ZNF821

Down-regulated or lower (77):
- ABCE1 (ATP binding cassette subfamily E member 1)
- ACAA2 (acetyl-CoA acyltransferase 2)
- ACSBG1 (acyl-CoA synthetase bubblegum family member 1)
- ACSF2 (acyl-CoA synthetase family member 2)
- ADSS2 (adenylosuccinate synthase 2)
- AGK (acylglycerol kinase)
- ALDH4A1 (aldehyde dehydrogenase 4 family member A1)
- ANKRD12 (ankyrin repeat domain 12)
- API5 (apoptosis inhibitor 5)
- APOF (apolipoprotein F)
- APPBP2 (amyloid beta precursor protein binding protein 2)
- AQP8 (aquaporin 8)
- ARPP19 (cAMP regulated phosphoprotein 19)
- ARRB2 (arrestin beta 2)
- ART1 (ADP-ribosyltransferase 1)
- ATG10 (autophagy related 10)
- ATP6V1D (ATPase H+ transporting V1 subunit D)
- AURKA (aurora kinase A)
- B3GALT1 (beta-1,3-galactosyltransferase 1)
- BECN1 (beclin 1)
- BIN1 (bridging integrator 1)
- BNC2 (basonuclin zinc finger protein 2)
- CAPN9 (calpain 9)
- CD3E (CD3 epsilon subunit of T-cell receptor complex)
- CD7 (CD7 molecule)
- CD81 (CD81 molecule)
- CD8B (CD8 subunit beta)
- CDC14B (cell division cycle 14B)
- CDC42BPA (CDC42 binding protein kinase alpha)
- CDH18 (cadherin 18)
- CDH4 (cadherin 4)
- CHIC2 (cysteine rich hydrophobic domain 2)
- CHRNG (cholinergic receptor nicotinic gamma subunit)
- COPZ1 (coat protein complex I subunit zeta 1)
- DEGS1 (delta 4-desaturase, sphingolipid 1)
- DENR (density regulated re-initiation and release factor)
- EIF2B3 (eukaryotic translation initiation factor 2B subunit gamma)
- EP300 (EP300 lysine acetyltransferase)
- EPB41L1 (erythrocyte membrane protein band 4.1 like 1)
- ESRRA (estrogen related receptor alpha)
- EVX1 (even-skipped homeobox 1)
- FDFT1 (farnesyl-diphosphate farnesyltransferase 1)
- GABRR2 (gamma-aminobutyric acid type A receptor subunit rho2)
- GBE1 (1,4-alpha-glucan branching enzyme 1)
- GCAT (glycine C-acetyltransferase)
- GHITM (growth hormone inducible transmembrane protein)
- GJB3 (gap junction protein beta 3)
- GMIP (GEM interacting protein)
- GPATCH3 (G-patch domain containing 3)
- HESX1 (HESX homeobox 1)
- HSPH1 (heat shock protein family H (Hsp110) member 1)
- IGHM (immunoglobulin heavy constant mu)
- IKBKE (inhibitor of nuclear factor kappa B kinase subunit epsilon)
- IL1R1 (interleukin 1 receptor type 1)
- IQGAP1 (IQ motif containing GTPase activating protein 1)
- KIFBP (kinesin family binding protein)
- KLHDC8A (kelch domain containing 8A)
- LILRA6 (leukocyte immunoglobulin like receptor A6)
- LINC00574 (long independently transcribed non-coding RNA 574)
- LOC100508797
- MELK (maternal embryonic leucine zipper kinase)
- NUP62 (nucleoporin 62)
- PGM1 (phosphoglucomutase 1)
- PGM5 (phosphoglucomutase 5)
- PKLR (pyruvate kinase L/R)
- PPP1R14B (protein phosphatase 1 regulatory inhibitor subunit 14B)
- RAC2 (Rac family small GTPase 2)
- REEP4 (receptor accessory protein 4)
- RPL18 (ribosomal protein L18)
- SATB1 (SATB homeobox 1)
- SOX11 (SRY-box transcription factor 11)
- STAT5B (signal transducer and activator of transcription 5B)
- TMEM267 (transmembrane protein 267)
- XBP1 (X-box binding protein 1)
- ZC2HC1C (zinc finger C2HC-type containing 1C)
- ZNF586 (zinc finger protein 586)
- ZNHIT1 (zinc finger HIT-type containing 1)
